Organism: Homo sapiens
Source: Harmonizome dataset LINCS L1000 CMAP Signatures of Differentially Expressed Genes for Small Molecules
Set type: small molecule perturbation
Association: gene-small molecule associations by differential expression of gene following small molecule perturbation
Measurement: gene expression by L1000 assay

Increased expression (49):
HLA-DPA1 H2BC12L RHCG SERPINB5 S100A9 CD9 ID1 CSTA LYZ GRAMD1C KRT13 H2BC6 PLBD1 KRT6A H2BC12 PLPP3 HOXB2 ARNT2 MINDY1 DUSP4 MMP12 S100P SPRR1A USP6NL SPRR2B
PERP ENPP2 CDKN1A KRT23 SPRR1B H2BC8 BAG3 PLAC8 S100A8 SAT1 1060P11.3 S100A7 GSN PI3 H1-2 MAGEA4 SCPEP1 LY6D KRT19 MYOF MYO6 CD163 FBN2 SPRR3

Decreased expression (27):
- ABCA8 (ATP binding cassette subfamily A member 8)
- ADH1B (alcohol dehydrogenase 1B (class I), beta polypeptide)
- ATP5MJ (ATP synthase membrane subunit j)
- ATP8A1 (ATPase phospholipid transporting 8A1)
- CLEC2B (C-type lectin domain family 2 member B)
- CPS1 (carbamoyl-phosphate synthase 1)
- CXCL12 (C-X-C motif chemokine ligand 12)
- CYP1B1 (cytochrome P450 family 1 subfamily B member 1)
- DMAC2L (distal membrane arm assembly component 2 like)
- EIF5A (eukaryotic translation initiation factor 5A)
- FN1 (fibronectin 1)
- INHBA (inhibin subunit beta A)
- INSIG1 (insulin induced gene 1)
- LAPTM4B (lysosomal protein transmembrane 4 beta)
- LYPLA1 (lysophospholipase 1)
- OXA1L (OXA1L mitochondrial inner membrane insertase)
- PRDX2 (peroxiredoxin 2)
- RNF167 (ring finger protein 167)
- RPS11 (ribosomal protein S11)
- SATB1 (SATB homeobox 1)
- SMYD2 (SET and MYND domain containing 2)
- STUB1 (STIP1 homology and U-box containing protein 1)
- TCTA (T cell leukemia translocation altered)
- TFF3 (trefoil factor 3)
- THBS2 (thrombospondin 2)
- TKT (transketolase)
- TUBB6 (tubulin beta 6 class V)

Gene list: BRD-K92571446_WZ-3105_HA1E_24_h_0.04_um
